Gene list: CRCGN015_HEPG2_48H:E01
Species: Homo sapiens
Database: Harmonizome dataset Carcinogenome Chemical Perturbation Carcinogenicity Signatures
Description: tin (ii) chloride 99.96 um perturbation at 48 h in HEPG2 (Carcinogenome)
Set type: small molecule perturbation
Association: gene-small molecule perturbation associations by differential expression of gene following small molecule perturbation
Measurement: gene expression by L1000 assay

Increased expression (31):
CXCL2 PRKCH TLR4 FOS SNX11 HMOX1 TLR8 METRN ADAM10 DUSP11 EVL PPOX TLCD3A MRFAP1L1 KLRB1 JCHAIN AOAH FHL2 GIMAP4 RFX5 SQSTM1 OPRPN CLPX GASK1B RAB8B
MGST3 CCR2 AHSP LRPAP1 CD8A C3AR1

Decreased expression (14):
PROM1, ID2, ANKRD28, SYPL1, ZBTB35, FAIM, TMEM43, USP6, RAP1GDS1, MBD5, NOTCH2NLB, SSPN, SFMBT1, INTS6
